Organism: Homo sapiens
Source: KnockTF
Method: differential expression after knockdown or knockout of a transcription factor or cofactor; direction is not given

Most changed genes, in the source's order (500):
TMPRSS15, WFDC21P, ISLR, MMP8, OR10A2, RAET1L, FMN2, MMP1, GZMM, TMEM42, CD177, WNT1, COL4A3, CYP3A5, KCNK12, GLB1L2, KCTD4, EDARADD, KCTD16, RUNDC3A, SHISA7, SACK1H, CST6, FOXS1, NTRK3,
AKR1B10, PARP15, MPPED2, KRT33B, SCUBE1, SNORA53, DLEC1, TPPP3, AZU1, PDE1A, FGF13, ACRBP, CDH1, MSH4, PDE3A, TAS2R31, BTLA, WT1, FUT6, SALL4, FGF7, LRRC55, EDN2, CDC14C, RFX8,
LOC283693, MAFA, BLID, S1PR4, SMCR5, PSAPL1, ZNF80, SLC44A4, LINC02381, PRR15, PKDREJ, TMPRSS2, RBP1, DDX43, VGLL2, WFDC10B, NRN1L, RIPOR2, CPA5, MYOM1, ELMO1, IL17REL, TTBK1, BICDL1, LOC340113,
HPDL, GPR65, AZGP1, OLFML3, MEIG1, ZNF540, CXorf58, SNORD10, GRB14, TLL1, EEF1DP3, SIRPA, LPAR4, LOC100129083, NKX2-1, NUP210, TMCC3, DUSP9, ALOX12B, CLEC5A, GASK1A, LYPD6B, RLN2, FAM86B2, MYH16,
SYN2, GPRIN2, CACNG4, ALDH3A1, GALR2, NME5, NHLRC4, FOLR3, ALPP, HEY2, LMTK3, SNORA18, RPL23AP32, CDHR2, C5orf46, TAS1R1, EVC2, PRSS16, KLHDC7B, FBXO24, TMPRSS6, ELOVL2, OLFM2, CDH13, PSCA,
POU2F3, BMP3, MYO3B, HSPA6, TESC, TRPM3, GNG13, PTGFRN, MYO15A, COL10A1, KRT42P, NTF4, OLFML1, RDH12, DOK7, LBH, FLJ39080, TREM1, TRPM8, CDO1, CAPNS2, ALDH8A1, MEFV, ATP8B5P, PA2G4P4,
NCKAP1L, FLJ43879, GSDMA, CLDN6, FGL2, MBOAT4, DDX25, FAM107A, MATK, KRTAP2-1, FAAH2, PKP1, TEX12, POU4F3, FAM66C, TOGARAM2, GRIK1, FOXD4L6, RIMS1, RTN4RL1, RAB42, LOC728024, GPR18, TAF7L, RAG1,
LPL, LINC02913, LYG2, SNORA32, AK7, SERPINE3, SLC15A1, LRFN1, ZNF876P, RGS18, PNPLA1, PEX11G, UOX, ADAMTS18, VSTM1, PLEKHJ1, SERPINB4, IL18R1, RPA4, SRL, ACTN2, KALRN, MYADML, CD200, RBMXL2,
MGP, LEFTY1, SNORA71A, EPHA7, MAGEC1, EPHX3, FSTL5, OTUD6A, ETV3L, HAVCR2, HSD3BP4, MGC2889, ALOX12P2, NWD1, KCNE4, ARGFX, PTGIS, CDNF, PRDM16, TMPRSS9, ADAMTS20, PADI4, GPX7, SLC16A8, FBLL1,
ASPDH, SUSD2, COL20A1, ITIH5, LINC01554, GIMAP8, SNORA62, NAALADL2, SCUBE2, S100A4, WIPF3, SGSM1, GOLGA7B, LAMP3, UBQLNL, CRB2, LOC440173, CCR6, PSD2, KRT5, ITGA11, PLAC4, FXYD7, LPAR5, SLC2A9,
SOAT2, NCRUPAR, CIMIP2B, COL11A1, LDLRAD2, SERPINA3, KLKB1, CA14, DYNLT2, TAS2R46, CD72, TCAM1P, IRAG1, DNALI1, LOC100133920, LSP1, RBFOX3, TTYH1, EDA, SELL, INSM2, MATN1, C16orf54, TEX21P, CUX2,
CST7, HLA-DPB1, CCND2, NTSR1, KLRC1, RELN, GNGT2, VANGL2, LIPG, CSTA, DENND2D, NETO2, LARGE2, FOXA1, PABPC3, NRAP, CEACAM5, EFHB, CXCL5, PADI2, CDH15, GLUL, ITGAX, CLUL1, PCDH15,
KCNJ1, ELMOD1, CLDN18, PFKFB1, IRGM, PDE6H, TMEM270, RGS22, PLCZ1, MPL, QPRT, ZSCAN23, CAV3, B3GALT1, PRODH, H2AC21, KIR3DX1, CLCA2, MARVELD3, OR2A4, IGF2BP2-AS1, RRH, TNFRSF8, BOLA1, ZNF334,
PCDHB3, CD84, SLC16A11, SLC49A3, H2BC3, H2BC13, SMTNL1, RDH16, KRT83, DNAI7, MIA2, OR2M4, RFPL1S, LOC100130954, SAA1, DMGDH, IGFBP5, MYL2, PCDHGB8P, CCL22, A1CF, WFDC13, LARGE1, SOX18, CMKLR1,
PROM2, ZBTB32, CLDN20, FGF9, SLC5A4, LCN2, PHC2, PLEKHG7, MMP2, SLC47A2, CLDN16, TSPAN8, HHIPL2, LOC100240735, CYTIP, SPATA9, BCL11A, ADAM21, DAPK2, CNN1, ABCC6P1, RHBDL2, ADGRB1, CCDC141, SEC14L5,
PLAGL1, LMNTD1, BCO2, SEMA3E, CFAP299, ARHGEF37, JPH3, HHLA2, SBK1, CETN4P, KLHDC9, CACNA1G, DISP3, H2AC13, KLF17, NKD1, LCN10, GGT8P, ATP1A2, TYRP1, FPR3, MYCT1, AMOT, ALOXE3, CATSPERT,
KIT, C9orf152, GUCY1A1, CCDC148, SESN3, GRM2, CALML5, TP53AIP1, LOC284379, BEST1, NXNL2, PNCK, CALCR, CLDN3, TMEM14EP, CLEC18A, LY6S-AS1, CHST5, LSAMP, BEND6, SPINK5, DNM1P35, FAM186A, KCNK9, DSCAM,
DAAM2, COL21A1, DCN, PREX1, SORL1, TNFRSF18, MSTN, ADGRG5, IRF4, MIR3661, PKHD1L1, LOC100270746, ACE2, NALCN, TACR2, SLC27A2, NTRK2, CFAP65, C20orf203, ATP6V0D2, SNORA61, NOD2, TLR7, ELFN1, ODAPH,
RINL, TPTE2P1, TMEM191A, RASGRP4, C11orf91, FAM182B, NLRP9, LOC494141, RSPH1, BPI, HAL, FGF7P6, ATAD3C, ACSM3, HGFAC, FGF12, ABLIM2, NKX1-2, MUC13, SLC10A6, IL20, CARNS1, MPZL2, FCAR, ANXA10,
GOLGA6L9, GP6, DIRAS1, ABHD1, TLCD3B, KCNMA1, PTENP1, CEBPA, MDFI, TMEM132D, DHRS2, SIX3, FAM131B, EPB41L3, PDZK1IP1, ZP1, IGLL3P, CELF3, ARHGAP30, TMEM88, ACHE, GPRC5C, ITGB2, PTPRZ1, ITGB7

Perturbed factor: EZH2 (DataSet_03_350)
